Gene set: NMDA-independent Presynaptic Long-Term Potentiation In HD CHDI111
Species: Homo sapiens
Database: Enrichr library HDSigDB Human 2021
Set type: gene signatures collected for Huntington's disease research
Resource: https://www.hdinhd.org/

Genes (62):
ACTB, ACTG1, ADCY1, ADCY8, BDNF, CACNA1E, CALM1, CALM2, CALM3, CPLX2, CSK, GABRA1, GABRA2, GABRA3, GABRA4, GABRA5, GABRA6, GABRB1, GABRB2, GABRB3, GABRD, GABRE, GABRG1, GABRG2, GABRG3,
GABRP, GABRQ, GNAQ, GRIK1, GRIK2, GRIK3, GRM1, GRM5, HCN1, ITPR1, ITPR2, ITPR3, MARCKS, NTRK2, PLCB1, PLCB2, PLCB3, PLCB4, PLCG1, PRKACA, PRKACB, PRKAR1A, PRKAR1B, PRKAR2A, PRKAR2B,
PRKCA, PRKCE, RAB3A, RIMS1, RPH3A, RYR2, SNAP25, SRC, STX1A, SYT1, UNC13A, VAMP2
